Organism: Homo sapiens
Source: Enrichr library LINCS L1000 Chem Pert Consensus Sigs
Set type: genes differentially expressed after treatment with a drug or compound
Resource: https://maayanlab.cloud/sigcom-lincs/#/Download

Up-regulated or higher (248):
TARBP1, DLGAP5, NCAM1, PENK, ANKS1A, ACTA2, GINS2, SRGN, TACSTD2, LGR5, AGT, FGG, NEDD9, RXYLT1, FGA, MSH2, CADM1, CCNF, COL15A1, HLA-DOB, TTR, MECOM, CREM, LRIG1, GNAS,
MELK, NUSAP1, MMP12, TUBA1A, EPB41L4B, LYN, NDUFB6, SCD5, TOP2A, CDH1, ELF5, FGB, RELN, TMSB15A, CNN3, PPM1H, PPP3CB, HPGD, CD83, DEK, HSPA4, TDG, RGCC, FXYD3, GATM,
NR4A3, KCNJ2, TUBB2A, BTG3, QTMAN, CYP4B1, IL17RB, HES1, GINS1, RRS1, IDH2, ELN, ADK, RUBCNL, PBK, CDH3, MAMLD1, AVPI1, HAT1, COX7A1, CCDC170, ALB, ATP6V1D, STC2, CAP2,
VPS26A, SPRR3, UPK1B, INPP5F, RRM2, KRT19, VTN, AFP, TF, HHEX, DAXX, HSDL2, CHN1, TERF2, TFF3, ATP5PF, INPP4B, SLC25A5, CPE, IDE, LAP3, GSTA1, STXBP6, MKI67, BTBD3,
SERPINB5, LTF, OIP5, MAP2K6, SPINK1, ASF1B, BEX1, GOT1, SPINK5, SERPINA3, GPM6B, PAPSS1, ELP4, EZR, FGFR2, DEFB1, CDKN2C, CLDN10, KIFC1, TIAM1, CDCA4, MEF2C, DKK1, CDC45, CYC1,
ZBTB5, ABI2, GABRP, MRPS16, SCML2, ADH5, PFKL, A1CF, NEIL3, FGFR3, S100P, DLK1, ROCK2, DSP, RBM3, ARNT2, MX1, APOA2, CA2, GLO1, KRT10, UCHL1, SUV39H1, SLC6A14, PTTG1,
EIF4EBP2, BCL11A, PRIM1, CXCL8, CD200, HMGCS2, SATB2, BSPRY, EXOC5, MYB, ZWINT, KIF20A, TSC22D2, COL5A2, CENPU, RALBP1, XRCC5, TAC3, STAG3, PPARG, ELOVL2, SERPINI1, ADI1, GGH, HOPX,
PLCG2, TDP1, COX5A, HMMR, DCK, ADGRL2, VCP, S100A8, RBBP4, CRABP1, PDE4B, GPC3, TFRC, MID1, SOX9, POLE2, SCML1, ALDH5A1, CEACAM1, CSNK2B, TCN1, EYA2, NFATC3, CRH, FAF1,
DNAJC9, OLFML3, TXNL4A, NR4A2, KRT17, EIF2S1, SERBP1, MTF2, KRT13, KRT5, S100A7, HMGB2, ACSL5, DNAJB6, MYBL1, WIF1, BRCA1, PUF60, PPP2R3C, MYBPC1, SPP1, DBI, ASH2L, COL5A1, MOXD1,
EFHD1, SIK1, HSPA1A, AREG, TESC, TYRP1, SERPINF1, CWF19L1, ATP5PD, LRBA, PEG10, SLBP, CDKN2A, CSRP2, KRT23, PRAME, GRWD1, CYCS, PEG3, CHCHD7, UBE2V2, SDC2, BIRC5

Down-regulated or lower (248):
ACOT9, ACP5, ACSL1, ADAMDEC1, AHNAK, AHNAK2, AIM2, AKAP12, AKR1C1, AKR1C2, AKR1C3, ALOX15B, AMIGO2, ANKRD36, APOC1, APOD, APOL3, ARHGEF3, ARL6IP5, ASS1, AXL, BCAM, BTN3A3, C1QA, C1QB,
C2CD2, C2CD5, CAPN1, CASP1, CASP10, CASP8, CAV1, CAVIN1, CCDC86, CCR2, CD14, CD163, CD1D, CD320, CD3D, CD44, CD55, CD9, CDA, CDC25B, CDIPT, CELF2, CFLAR, CILP, CLEC2B,
CNIH4, COL17A1, CRISPLD2, CRYAB, CSGALNACT1, CST1, CTSB, CTSC, CTSD, CXCL11, CXCL13, CXCL14, CXCL9, DCLK1, DEGS1, DENND1B, DHRS7, DMXL2, DNM1L, DPYD, DPYSL3, DUSP4, EDNRA, EFNA1, EGR1,
EIF5A, ELK3, EMP3, ENO2, EPB41L3, ERAP2, ERBB2, EXT1, FBN2, FBXO11, FCGR2A, FHL1, FKBP9, FLRT3, FN1, FRMD4B, FXYD5, FYB1, GALNT14, GALNT6, GATA2, GBP2, GIMAP4, GIMAP6, GNA14,
GNPTAB, GPRC5B, HBD, HMG20B, HMGCS1, HOXB2, IARS2, ID1, IFI16, IFITM1, IFNGR1, IGFBP6, IGLL1, IL13RA2, IL32, INTS13, IPO13, ISG20, ITGA3, ITGB4, ITM2A, ITPRID2, JCHAIN, KLF10, LGALS3BP,
LPAR6, LPIN1, LTBP3, LXN, LY96, MAFB, MAGEA3, MAGEA6, MALL, MAOA, MAP3K7CL, MAP7, MCUB, MET, MFAP5, MICAL2, MINK1, MME, MMP3, MNT, MRPS2, MSRB2, MT1H, MT1X, MUC1,
MXRA5, NBPF10, NDUFS8, NEFM, NELL2, NFKBIA, NME3, NNMT, NOTCH2, NOTCH2NLA, NRP1, NSG1, NUPR1, NVL, OGT, OXTR, PAEP, PDGFC, PDZK1IP1, PERP, PGGHG, PIEZO2, PIM2, PLAAT4, PNMA2,
PPBP, PPFIBP1, PPP1R13B, PRDX4, PRKCZ, PRSS8, PSMB8, PTGS2, PXDN, PYGB, RABAC1, RAP1GAP2, RAP2B, RBM34, RCBTB2, RELB, RET, RETREG1, REXO2, RFTN1, RGS10, RGS5, RIN2, RNF167, S100A11,
SACS, SAMSN1, SCG5, SCNN1A, SEMA5A, SLC16A1, SLC1A1, SLC38A1, SLC39A14, SLC39A8, SLC7A5, SLCO3A1, SMG7, SOCS1, SOD2, STEAP3, STUB1, SULT1A1, SULT1A2, TENT5C, TFPI, TFPI2, TGFB1I1, TIMP1, TLR4,
TM4SF1, TMEM176B, TNFRSF1A, TNFSF10, TNFSF13, TNIP1, TOR1AIP1, TRAF5, TRIM14, TRIM22, TSPAN1, TXNIP, UPP1, VAMP1, VNN1, VWF, YBX3, ZBED2, ZEB1, ZMYND8, ZNF586, ZNF83, ZNF91

Gene set: Etizolam
